Organism: Homo sapiens
Source: Harmonizome dataset LINCS L1000 CMAP CRISPR Knockout Consensus Signatures
Set type: gene perturbation
Association: gene-gene associations by differential expression of gene A following perturbation of gene B
Measurement: gene expression by L1000 assay

Increased expression (249):
TFPI2, MAGEA3, CIAO3, KAZN, LGR5, CXCL5, NEAT1, PGGHG, CXCL8, AKAP12, CNN3, ADAM10, PMP22, NAV2, IGFBP1, RHOBTB3, CCDC92, PRAME, FNDC3B, SLC25A13, CES3, SPON2, SYNE3, ZEB1, GNG11,
ALOX5, PLIN2, KRT7, ITPR3, ENAH, MX1, ZBTB18, NFE2L3, MAMLD1, PPP3CA, NRCAM, FKBP11, AIM2, MAST2, MID1, ASNS, GBP1, DGKZ, LYST, GJA1, DCT, DNAJA3, COMMD3, IDO1, TENT5A,
SCD5, POPDC3, CXCL1, TGFBI, ARHGEF40, ERAP2, CST6, SNRNP70, CD40, AKR1B1, VTCN1, SERPINB9, RRAGD, TNIK, ORC1, SORBS2, USP3, SSBP2, SOX9, PTN, VEGFA, TNC, FOXD1, ELOVL2, CD38,
IKBKE, SNX7, NSUN5P1, SRGN, SSBP3, SCO2, HNRNPR, ELOVL5, RFX5, MEIS2, RGS3, S100A9, CLDN1, NBPF10, LUC7L3, NID1, CAPN2, OSBPL10, WDR6, HS2ST1, MAN1A1, LAMA4, S100A7, SLC4A2, SLC7A1,
FAM13A, ATP5MC1, BPHL, PLAAT4, PXN, TRIB3, CROCCP2, CYP24A1, FHOD3, GBE1, ARID1A, ZHX2, GBP2, CAST, PIGR, PPP1R3C, TES, CXCR4, GPNMB, MAP4K4, SLC35D1, SNX13, OSBPL3, LRP4, KIF18B,
ZNF395, SRRM2, CCP110, NUPR1, RTN2, SHC1, SIX2, PFKM, PRUNE2, DEPTOR, NOTCH2, MMP14, ELANE, THSD7A, OSMR, NCALD, RNH1, ZBED5, GGA1, BTG1, CD44, AP5M1, CNPY3, UTP18, HOXC10,
SPEN, NARF, ABCF1, CA12, KLK11, CCL2, PHGDH, ITGA6, TPSAB1, CDK5RAP3, GNA11, TWIST1, TCN1, BMI1, ASS1, CHAC1, MIOS, HOXC6, CD74, TYMP, CSNK1G2, BCHE, SLC27A3, KIAA0930, REPIN1,
FXR1, CRISP3, MYBL1, EIF6, RARRES1, GRWD1, POLG2, H1-0, ADGRL2, NPM3, TNFRSF17, HLA-DRA, PBK, PSAT1, SERPINB3, HABP2, POU2AF1, NEDD4, SLCO1B3, PRKACB, CACNA1D, TDO2, FST, SYBU, TULP4,
CAMKK2, XPOT, UBE2J1, ATP2B2, PAK4, ALAS1, NCAM1, WNT5B, RBM6, HOMER2, CFD, GSDMB, SCRIB, PLCB3, GNG12, TFF3, RHBDF2, TPP2, TOX3, DOCK4, RRS1, P3H2, NVL, MARCHF6, ALX1,
PIEZO1, TMC5, CTBP2, ANKRD12, SUN2, SLC75A1, LEPR, CCND1, ROBO1, PRKCA, COMT, CYP3A5, SLC38A1, SAC3D1, STEAP3, SNAI2, CLGN, RANGAP1, HLA-DPA1, STC1, YARS1, HGF, WSB1, PTPN3

Decreased expression (249):
SCAND1, GAPDH, GSTP1, GNAS, IFITM1, HOPX, BAG3, CDH1, SPRED2, CPVL, AHCY, GALNT6, CXCL14, KCNE4, CAPG, ATP6V1D, PRDX2, SELENOP, CPNE1, AQP1, IER2, FXYD6, MS4A4A, EGR2, SCNN1A,
FILIP1L, C1orf54, CES1, P2RY14, THYN1, TPD52L2, MEIS1, CLEC3B, TSPAN13, ERGIC3, UFM1, OLR1, ANXA3, LSM5, RBM47, ID1, SLPI, DNTT, KRT18, BDH2, INAVA, THBS1, CST3, TCEAL1, OLFM1,
CETN2, RAB5IF, C7, CDH3, NKX2-2, FIS1, PBX1, SPINT2, FOS, EIF2S2, SKIC8, NPY, TJP2, FOLR1, ACKR1, IFITM3, MS4A6A, SCG5, CGRRF1, LYPD1, PODXL, PTHLH, MECOM, ARG2, PLLP,
ATP5MG, COX7A1, DEFB1, RPL26L1, SSR4, EPCAM, NSG1, TUFT1, GIMAP6, LDB2, TNS1, FLNA, NPC2, IFT52, MFAP5, DPM1, MAGT1, ATF3, SERPINB5, OSBPL1A, SF3B5, TIMP3, ACTB, RPL36, RHOH,
SLA, PPP1R15A, AKIRIN1, SELL, PTGER3, RGS5, PFN1, GPX3, JMJD1C, ATRAID, ZNF165, ATP5F1E, RASSF2, FOXF1, CNTN1, GPR183, IRF8, SNCA, DYNLRB1, ACD, CD81, PAK1, TRPS1, LST1, RESF1,
GCA, NDN, KLF5, PELI2, DNMT3B, GIMAP4, SPINK2, ESR1, GSTT1, GABARAPL1, SYT1, MYH10, SLC2A10, FHL1, EDEM2, PTGIS, FAM30A, GPX1, GUCY1A1, CALB1, CH25H, PNMA2, ATP9A, ARPC3, SCGB2A1,
HAUS4, LTF, MT1F, GCH1, FXYD3, AIF1, MAPRE1, ZDHHC7, HSBP1, AOC1, MMP9, ESD, PIGP, LY86, NRBF2, PNMA1, HAT1, CARMIL1, COX7B, CFH, PRR5L, BNIP3L, AKR1C2, ME1, CCNG1,
F8, CTSV, COG7, PSMD10, MAP1LC3B, CLU, NEK7, COX5B, H2AX, TMEM187, MAP7, PRKCB, BEX3, GNG10, BBOX1, GSTA1, ADAT1, AMD1, ACE2, MXRA7, SERINC3, ACAA2, AREG, STAU1, NR2F2,
PRKCQ, SNRPD1, POLR1D, PPP2R2B, ARMCX2, TIMM8B, PYCARD, IMPACT, SEMA4D, EVL, PFDN4, ERH, SNRPB, IFI27, PHLDA1, MIR22HG, IMPA2, VPREB1, FOSB, LMO2, SIAH2, TMF1, TAL1, LY6H, NELFCD,
TNFRSF21, SH3BGR, RPN2, CDC20, ZBED8, UXT, PXMP2, FZD5, SHTN1, CLEC4A, OSER1, CCK, LAMC2, NEU1, RNF167, FCER1A, CYBA, OXTR, LAPTM4B, SASH3, EIF4A1, ITGAM, MEX3C, NPTX1

Gene list: PROCR
protein C receptor, endothelial. The protein encoded by this gene is a receptor for activated protein C, a serine protease activated by and involved in the blood coagulation pathway. The encoded protein is an N-glycosylated type I membrane protein that enhances the activation of protein C. Mutations in this gene have been associated with venous thromboembolism and myocardial infarction, as well as with late fetal loss during pregnancy. The encoded protein may also play a role in malarial infection and has been associated with cancer. [provided by RefSeq, Jul 2013] (NCBI Entrez Gene Database, 10544)
Link: https://ncbi.nlm.nih.gov/gene/10544
